Organism: Homo sapiens
Source: Enrichr library LINCS L1000 Chem Pert
Set type: genes differentially expressed after treatment with a drug or compound
Resource: https://clue.io/

Up-regulated or higher (28):
- AASS (aminoadipate-semialdehyde synthase)
- ALOX5AP (arachidonate 5-lipoxygenase activating protein)
- ATN1 (atrophin 1)
- BEX4 (brain expressed X-linked 4)
- BMP3 (bone morphogenetic protein 3)
- CCL17 (C-C motif chemokine ligand 17)
- CDKN2D (cyclin dependent kinase inhibitor 2D)
- CHRDL1 (chordin like 1)
- CIZ1 (CDKN1A interacting zinc finger protein 1)
- CLTA (clathrin light chain A)
- COCH (cochlin)
- CYP2R1 (cytochrome P450 family 2 subfamily R member 1)
- DPT (dermatopontin)
- ITGB5 (integrin subunit beta 5)
- LHFPL6 (LHFPL tetraspan subfamily member 6)
- LOC220594
- MFNG (MFNG O-fucosylpeptide 3-beta-N-acetylglucosaminyltransferase)
- NALF2 (NALCN channel auxiliary factor 2)
- NRF1 (nuclear respiratory factor 1)
- NRSN2 (neurensin 2)
- NRTN (neurturin)
- PPP1R14B (protein phosphatase 1 regulatory inhibitor subunit 14B)
- RADX (RPA1 related single stranded DNA binding protein, X-linked)
- SOX11 (SRY-box transcription factor 11)
- TAF6 (TATA-box binding protein associated factor 6)
- TCF12 (transcription factor 12)
- XK (X-linked Kx blood group antigen, Kell and VPS13A binding protein)
- ZWINT (ZW10 interacting kinetochore protein)

Down-regulated or lower (8):
ADM, AXIN1, CALM1, COA1, DOK4, EML3, HFE, ZNF862

Gene set: CPC012 VCAP 24H-BRD-A15010982-10.0
